Gene list: RESF1
Organism: Homo sapiens
Source: Harmonizome dataset CM4AI KOLF21J CRISPRi Gene Perturbation Atlas
Set type: gene perturbation
Association: gene-gene perturbation associations by differential expression of gene A following perturbation of gene B
Measurement: gene expression by RNA-seq
retroelement silencing factor 1 (NCBI Entrez Gene Database, 55196)

Increased expression (213):
ACER1, LRG1, ZNF534, WDR93, TSPAN1, CX3CL1, HAS1, PABPC1L2B, VIT, LST1, KCNE2, ETNPPL, LAIR1, NCCRP1, BMP5, BTG4, CABCOCO1, CD28, RBP4, CD248, TXNDC8, DPEP2, PGBDF, NANOS3, SLC6A2,
SCG2, SLC26A4, ROBO4, CTRC, SDR9C7, TMEM176B, OR52A5, TNFSF14, CLEC19A, WT1, DRGX, TCP11, KIF2B, C9orf152, LRRIQ4, GNAT2, ZNF556, PAX8, B3GALT2, GUCY2D, ANKRD34C, DIRAS2, SLC30A4, NRROS, GDNF,
GFAP, CYP26A1, CPNE8-AS1, CYP2C8, OR9H1, SPATA25, GPR37L1, GCSAM, ARL14EPL, GATA2, SYT15, SMLR1, SRGN, DNAAF6, DUSP29, PLPP4, RTL9, CCN5, H2BC1, BNC1, SPATA31G1, LRRC71, C9, ATP2B3, FOXD1,
IL12RB1, RAET1E, MEP1A, OR5P2, HLX, RNF17, SELPLG, PCDHA7, PCDHB11, OR2L2, NPIPB9, CYP3A4, TMEM235, CATSPER3, TNFRSF14, ITK, TRIM60, DNAJC5G, ITGAL, CST1, LCT, CT55, LRRC46, GAL3ST2, KRT3,
CABP7, SMYD1, SPRN, ABCA10, APOL1, LRRC38, CCDC166, CYP1A2, FAM135B, FSHR, ITGAD, OR52N4, GOLGA8R, ZNF831, CLEC18B, KCNA2, SPTA1, OR5B2, CA5A, CRYBA1, SLC4A1, IL9R, CHIT1, ATP6V0D2, TMEM156,
SPAG8, CDC14C, ASGR2, ZNF648, OR1G1, ZC3H11B, HMX1, CD22, NFE2, GALP, GYS2, TCN1, MPL, TMPRSS15, ACOT12, TGM4, KRTAP13-4, SSX3, TMPRSS13, HLA-G, LAMA4, RNASE1, DNAI4, USP14, MARCHF2,
MAD2L1BP, BPGM, RFX1, H2BC26, SBSPON, UBQLN2, DOP1A, THAP12, HERC6, PROSER2, STK33, SNCG, MID1, DDX49, ENKUR, NUP85, IAH1, ZNF461, PRKCSH, CFAP298, MAP3K14, LRP5, SLC45A2, H1-4, TMEM187,
AJAP1, CHAD, ZC2HC1B, TUBA4B, ARL4A, ZSCAN25, GAS2, GOLGA6B, C1QL3, TMEM74B, G0S2, MX2, MUC20, GALR2, PRDX3, TUBG2, RGMB, EIF4EBP1, HPS5, AREL1, SNAPIN, GTPBP6, DACH2, NRARP, SLC27A5,
LDLR, CNOT10, CLVS1, CDRT4, POMP, OXA1L, SLC38A5, EEF2KMT, MDGA2, VASP, SH2D3C, HDGFL3, PLPP2

Decreased expression (105):
EMILIN1, CLDN23, C6orf118, BOLL, RESF1, MMP12, SDSL, TGM3, SLCO1C1, C4orf33, GH1, CCDC152, EXTL1, GPRC5A, OXER1, NLRP7, WNT9B, MTMR11, GZMM, SYCP1, HGD, NLRP10, TTLL9, CAPS, CHRNA10,
NLRP6, MAMDC4, MZB1, ITGAM, INSM1, GOLGA6C, SERPINB8, BTNL2, ASTL, SEMA4F, STX2, CD46, CSNK2A1, VSTM4, ING1, PPARGC1B, CSK, HEATR3, THG1L, ADA2, ABHD12, SLC35F6, PPM1A, DENND5A, DOCK7,
MRTFB, AP3B1, NUP54, VPS13B, PLEKHA2, DCC, SPRYD3, LIN7C, SYCP3, CSRNP1, ARHGAP40, ATP8B4, CXADR, SPICP3, THAP1, GJC2, IGF1, HSPB2, IFT56, NUAK1, ABCA1, HOGA1, VSTM2A, PIGF, RBM47,
AKAP6, SRFBP1, NBPF19, AXIN2, ZMIZ2, MTRES1, BBS9, BECN1, LDHA, ZNF891, KLHDC1, DNAH7, ERMAP, SUDS3, GTPBP2, ACAT2, TRMT6, TTC7B, SMARCD3, PDE3B, SEC22B, RNF26, CEP78, AGO1, DNASE1,
EML1, FMC1, TCEAL5, SPAG16, H2BC18
